# CRCGN012_HEPG2_24H:K08

Organism: Homo sapiens
Source: Harmonizome dataset Carcinogenome Chemical Perturbation Carcinogenicity Signatures
Set type: small molecule perturbation
Association: gene-small molecule perturbation associations by differential expression of gene following small molecule perturbation
Measurement: gene expression by L1000 assay

vorinostat 10.01 um perturbation at 24 h in HEPG2 (Carcinogenome)

Increased expression (834):
MCOLN1, TBC1D10C, ALDOC, DNM1, FOXO4, LGMN, PLA2G15, H2BC21, STX1A, ST3GAL5, DFFA, TAC4, H2BC12, POLD4, ALAS1, PIK3R4, ZFP36, GNAI2, HSPA1A, CCND3, NIT1, CBR1, ARFIP2, AMDHD2, PTPN1,
ABHD4, TMEM50A, STIMATE, MALT1, NOTCH1, CGRRF1, LRPAP1, UBQLN2, STXBP1, EGR1, TMCO1, UBE2L6, HAT1, FCHO1, SLC25A4, ATG2A, TCEA2, DUSP6, CAB39, CARMIL1, TERF2IP, DNAJB1, NUDT9, STUB1, STXBP2,
UBE3C, SQSTM1, RPS6KB2, PPARD, SETD3, ADRB2, IGFBP3, PPP1R13B, ID2, ABHD6, ABCF3, CLEC16A, BCL7B, BNIP3L, ATP6V1E1, CEBPZ, ATP6V0C, CCDC92, GRN, PHKG2, PIK3R3, GTF2A2, RMC1, H2BC9, DNAJB2,
MNAT1, STAT1, H2BC5, RSU1, ATP6V1D, COG2, FBXL12, ANO10, GFOD1, GET1, CALM3, ATP6V0D1, DHDDS, PHF1, HLA-DMA, TSPYL2, HINFP, CDC20, COG7, HERC6, ZNF646, TXNL4B, H2BC4, WDR47, NUCB2,
GRWD1, CDK7, SLC2A6, TUFT1, NDUFV1, SPEG, ZDHHC11B, LDHC, SPSB3, SLC25A44, LSR, SAP130, PRUNE1, TIMP2, EFNA3, TIAM1, GABARAPL2, ATP6V0B, LRP10, CCDC28A, SF3B4, BAMBI, GPN3, TIPARP, ATP10D,
BORCS6, CASP9, SDF2, KCTD5, SFTPB, KIAA0513, RBBP5, PRPF18, ORMDL2, BAD, KDM3A, RPS6KA1, AARS1, RAB21, FGD6, MAPK3, HMOX1, SEMA6C, USP20, ASB6, BLMH, INTS3, HERPUD1, SMIM44, YPEL5,
HECTD3, CRYM, ZDHHC6, NPC1, VPS28, SAFB2, PDE6D, KCTD13, SAP25, CYTH1, PARD6A, YJU2B, TRAPPC6A, PAIP2B, RFNG, VAMP4, CYB5R1, HSPA1B, HS3ST2, GCDH, POLG2, CNPY4, RBM6, ANAPC2, ROGDI,
UBE4A, ZNF205, CORO1A, NR1H2, CDPF1, RASA4, DOHH, SNAP29, ZBTB48, PAFAH1B3, CYCS, MAPRE3, GOLGA7, INPP4B, DPF1, AP5Z1, SNIP1, PLPPR2, TUBA4A, MTMR14, H1-2, SLC9A1, KLK1, CCL2, SATB1,
CITED2, RAB3A, IQCC, TBC1D15, TRAPPC14, NCOA3, RNF25, MKLN1, ZCCHC14, IGHMBP2, UBN1, NPDC1, CLPTM1, ELL, INTS5, RASA4B, CBX7, TLE6, UNC119, APBB3, STX5, H2AC6, MAST3, CAP1, GPR162,
WDTC1, UNC93B1, TAF1C, IQGAP1, FASTKD5, PARP6, SLC46A3, WDR7, KIFBP, CALM1, KLHL26, SNAPC2, ERI3, PBXIP1, FBXO2, CSRNP2, TEFM, GNB5, PLCH2, TNFSF9, SNAP25, IFI6, TMEM127, SPTLC2, CDK9,
RRAGC, SH3BP5, FAM117A, VPS11, TUSC2, TRAFD1, EML1, ABCG1, GET3, HOXA10, CALCOCO1, GSTZ1, CCDC71, NMU, MKNK1, UPF2, ALKBH1, MAPK8IP2, KDM5A, SHARPIN, SLAMF1, MAGEB2, APH1B, ARL8B, GSDMB,
KIF5C, GDI1, LMBR1L, WDR19, NOSIP, RIMS3, CEP57, FIG4, DHX29, DYRK3, MAP1LC3B, RND1, TTLL3, TNFSF12-TNFSF13, NPL, VAMP7, EBNA1BP2, IZUMO4, FRS2, AGER, SDHB, ATP6V1H, PI4K2A, RABGEF1, HSPA2,
CORO7-PAM16, SDK2, GNA11, NSUN5, KIF2C, SH3BP1, PPP2R5B, ARAP1, PLCB3, CSRP1, BBS10, ABCA7, TSC22D4, RENBP, CTR9, PAPSS2, WIPF2, NFS1, PCMT1, GJA1, OAZ2, EMD, RASL12, AAMDC, MBD1,
PPFIA3, SGSM3, CNNM4, GAS6, WASHC5, CDK2AP2, BIN3, NLRP4, TSPYL5, PPY, RUBCN, CAND2, IRF9, CHERP, GLCE, MAP2K1, ZNF586, MACO1, CREG1, MADD, SMARCD3, SCPEP1, SPCS1, RRAGD, ELAVL3,
ACOT7, TP53BP1, RHOT2, TRIM62, BBS4, DHX16, MAGEH1, GM2A, RAB11FIP5, NDNF, CEP70, RAC2, FKBP6, BCAS4, HPCAL4, AAGAB, HPS5, CALCOCO2, LIAS, ASTE1, SMPD1, H2AC19, TPD52L1, STAT3, SLC31A2,
CACNA2D2, ZNF500, IPO13, DDX24, SZT2, KHDC4, LDAF1, CD81, MYO9A, MEF2D, WDR44, UBE2W, NAB2, ADGRL1, CDK11A, TYW2, PSKH1, YY1AP1, H2AC11, ESS2, MAPK8IP3, TPST2, NPIPA6, LILRB5, ACP5,
NTRK1, PDXDC1, MFAP4, NCAPD2, MAN2B1, AP1B1, ARPC4-TTLL3, VPS45, TRPS1, ZER1, TDRD7, TRHDE, ZNF212, MTMR6, SETD1A, NUP93, ACTR6, MLLT11, TKTL1, RBKS, RNF167, NLRP2B, TIMM10B, ARHGAP4, CDC40,
SPI1, ATP6V0A1, GMCL1, RPP38, PSMD9, MPC1, CMTR1, CELF3, FERRY3, PPP1R10, SERPINI1, CPM, FAM107A, HSPBAP1, DNAAF8, MUTYH, EIF2B3, LSG1, SRP54, TDRKH, ACTR3B, IFIT1, DBNDD2, ULBP2, PFKM,
MTERF4, MAP3K3, YIPF1, ICAM1, UAP1L1, ARHGAP25, APBB1, MAP7, SACK1E, DGCR6L, WIPI2, GOLGB1, L2HGDH, SENP2, AMN, KCTD17, IFT46, ICAM5, PWP2, ABHD8, MSH5, ATP1B2, ZMYM1, SLC8B1, PPP1R16B,
NLK, TSPAN3, ZFTRAF1, ZDHHC13, SRD5A1, OPTN, SIGIRR, MFAP3, NSF, RARA, AKAP8, HAND2, GAK, NCOA1, IFT88, IQSEC2, TBXA2R, DMPK, TMEM50B, TNRC6B, SLC38A12, PRRC2A, RAB4A, TPPP, CCN5,
PRKCD, DNAJC17, ACAD10, OCEL1, ZNF34, INTS11, SYT1, ANKRD46, STARD3, DAPK3, KANK3, RTF2, MLF2, SIPA1, NDUFB3, S100A14, IFT20, RBM23, ARL3, SF3B2, IDUA, ENPP4, GSTM2, FOLR3, ARHGEF18,
ADIPOR1, KLF13, PPL, AKAP8L, PPME1, PXMP4, KLC3, TBC1D17, HTRA1, LCMT1, SLC35A3, HERC5, CMC2, IL3RA, NDUFS8, TCF15, TESK1, GSTP1, ATG101, SKAP2, WDR37, RECQL4, DZANK1, DAG1, ETNPPL,
GNS, IER2, TOM1, ARVCF, GPAA1, FAM110D, MVP, MSRB1, ATP6V1F, HECA, SUPT5H, HSD17B14, KCNH2, H2BC17, FKBPL, PSMD2, PKD1, LPO, CORO1C, SIN3B, TSEN34, PALLD, MEF2A, GCC2, OLR1,
SIRT7, SEC61A2, MRNIP, DNMT3A, MECP2, MPHOSPH8, CHD8, DNM2, IP6K1, TMEM41B, LDB2, ACTL8, DKKL1, AKTIP, CEBPB, SALL2, C6orf89, CRISP2, RTN3, YIPF2, ATF7IP, COLQ, FURIN, PRH1, PRAF2,
SIRT2, GAL3ST4, BRMS1L, TCEAL2, ALKBH4, BBC3, AVIL, MBOAT7, CHMP1B, KLHDC4, SYP, SIRPA, GBA1, POLR1A, TESK2, GRINA, SEC63, UEVLD, SRCAP, SHC1, RNF13, LOC112694756, SLC36A1, DUX4, ATP6V1C1,
CPSF4, CUL2, PCDH1, BAZ1B, WHR1, EPN2, UBXN1, OGFOD2, RPS6KA2, NAPSA, H1-10, LOC128125814, GPR137B, TEX14, MORN1, UFD1, NDRG1, SLC52A2, CDKN2D, RHOT1, BCKDHA, FBRS, CPT2, DHX57, KIN,
SLC10A3, REEP2, DTX2, CDK5, CD72, PIP5K1C, DYNC2I1, PIK3R2, LOC107986346, REL, PMM1, HPSE, SLC27A6, TBC1D19, CYB561, TRAF6, PDCD1, ZNRD2, COL21A1, SCRN3, GOLGA4, GCC1, LTB4R, TCF7L1, DGKA,
RASAL2, POLR2J3, CCL3L3, ARL4C, CTSV, TTC33, IFT38, CEP76, HBA1, LOC124904395, MARK2, TMEM176B, MAF, TSG101, RPS26, SNN, SCGB1A1, ERCC2, GNA14, NLGN3, METTL2A, BEST1, CHMP1A, CCDC25, CCNA1,
RTL8C, CPTP, TBPL1, TNFRSF13B, SDHA, NXPH4, CSNK1G1, BTG2, MAPK9, AURKC, DYNLT3, ECHDC3, TOP6BL, PRR13, CYP2R1, SLC31A1, CYP11B2, FAM222B, DDN, RNF40, ANKS1A, AHDC1, DOK7, PUS3, SMARCD2,
GDAP2, DNTTIP2, MYLIP, LAIR1, ATG4B, TCN2, MARK4, EFCAB14, SPIB, ISL1, IFI27, BLM, IFT27, NAA40, FAM114A2, PIAS1, RUNDC3A, GIPC1, MAP1S, EML2, NOX5, MAPKAPK2, PANK4, XAB2, COPG1,
CHGB, NDRG4, ROM1, PPP6R1, SRPK2, SAA2, RCE1, PTP4A3, OSTF1, SYF2, ACBD4, LSM14B, MYCBP, DPH2, THEMIS2, DAAM2, ARF3, CEACAM6, CDH22, PRM2, NRGN, LTA, LIN37, UCP2, PJA1,
PIGQ, ZNF768, STAM2, TUT1, CNTN1, HRH3, PLEKHG3, RIDA, WNT11, AQP5, IRF7, EVX1, SYCP1, CENPT, FUCA1, LTA4H, RUSC2, CACTIN, PNPLA2, MYL10, VIPAS39, MTCH1, STAT2, IRF8, TOX4,
PCSK7, IDH3A, CD9, PDSS2, TECR, FOLR2, CDC42EP3, NCAN, PLA2G7, ETFDH, CSPP1, LPIN1, TUBB4A, CYP46A1, SYN1, STIM1, NAGK, AKAP4, CALHM2, OSTM1, GSTT2B, TAOK2, PRKCB, DPF2, H2AC7,
TPM2, IRAK4, C2CD3, BBS1, GABARAPL1, TEAD3, GNB2, SPINT2, GNAL

Decreased expression (556):
HMGA2, GDF15, SLC5A6, KEAP1, CNDP2, MYC, ETFB, DSG2, SLC35F2, PLOD3, RPIA, NFKBIA, CCDC86, PSMG1, CRYZ, ADI1, CDKN1B, PCCB, CD320, FOSL1, PLK1, CDK4, TRIB3, STAP2, TIMM9,
PCBD1, SLC7A5, SCCPDH, RRAGA, HSD17B11, PGM1, CCNA2, BDH1, TNFRSF21, LOC124907782, DCTD, TCTN1, LSM6, IGF2BP2, B4GAT1, TM9SF3, VDAC1, RAP1GAP, FBXO7, ECH1, MRPS16, GTPBP8, FAIM, ITGB5, CDK1,
ANXA7, TLCD3A, PSMB10, TCERG1, PROS1, DHRS7, TLE1, CCNB2, UBE2C, SUV39H1, NUP85, IARS2, MICALL1, SOAT2, PCK2, MRPS2, LRRC41, ENOPH1, SQOR, HEATR1, MAPK13, SLC25A13, PYCR1, NNT, ITIH2,
LPGAT1, SPAG7, RBM15B, PPP2R3C, PDLIM1, ZNF274, MRPL19, PLEKHJ1, DECR1, TARBP1, SENP6, SACM1L, ACOT2, TMEM109, PCNA, ISOC1, PAICS, POLE2, BNIP3, PGAM4, FXN, CASP7, HSPD1, ASGR2, GSTO1,
PPP2R5E, SMNDC1, TSPAN4, CTSL, TPM1, USP22, PLS1, TIMCC, ERBB3, TEAD4, PUF60, TMEM97, AHSG, APOA2, GNPDA1, C1QBP, HMGCS1, AMBP, ANP32B, MRPS7, APOB, PHF2, OGFOD3, PYGL, FGFR4,
CMPK1, PSAT1, KIF11, NFE2L2, IFRD2, KYAT3, NETO2, MELK, GLOD4, SUMO4, ICAM3, SLC1A4, SCRN1, NR2F6, TIMM13, SEC23A, PFAS, POLR2I, RIOX2, FIS1, ZBED1, MEX3C, TSPAN6, MPDU1, ASPSCR1,
PSMA3, HSPE1, SRC, IGFBP1, PON2, CNIH1, APOH, MRPL58, MZT2B, SELENOF, UBA2, DNM1L, ADSS2, FABP5, NUP88, AURKA, FAM216A, OXCT1, SMYD2, CCND1, NID2, IBTK, PMF1-BGLAP, ADORA2B, TOR1A,
SERPINA7, TP53, NME2, MTA1, ASCC3, RCN1, DEAF1, SPRY2, SYPL1, ORM2, UBE2E3, SLC2A1, IPO5, CEBPA, CLDN1, MZT2A, ITGAE, S100A13, CCNB1, MGST2, GAS2, HEBP1, MYBL2, ATIC, NSMAF,
SUCLG2, PRDX4, SPAG4, IDE, LSM7, PNRC2, LMNB1, MRPL12, PPP1R8, IRAK1, HNRNPA3, DNAJC9, MAD2L1, TOP2A, SREK1, ZZZ3, CCT6A, NME1, NT5DC2, NIT2, GALE, CDK6, GTPBP6, SINHCAF, RBFA,
ELOVL2, RCC1L, ARHGDIB, PHKA1, SPATA20, AURKB, AKT1, FOXM1, SNRPA, SMC4, HMGCR, MBNL1, AGMAT, ITIH3, EXOSC8, CERK, PACSIN3, SHMT2, CD99, TFDP1, SSUH2, PEG3, MRPL23, INAVA, USP13,
STK25, CLEC11A, TXNDC5, ENOSF1, DEPDC1, B4GALT6, SNRPE, RNF144A, SORD, CHD1L, PHF10, PRPSAP1, HPD, MAPK1IP1L, LRP12, LGR5, LYRM1, ZHX2, WDR12, HACD1, NUP54, GNL3, TTF2, PSMC6, ANKRD10,
PINLYP, APOA1, DAZAP1, ALDH5A1, SPTAN1, ERBB2, ADSL, CTNND1, HMGB1, COA3, SKA1, APOBEC3A_B, MGMT, ITFG1, MANEA, SLC35D2, TPGS2, GBE1, FAT1, SGSH, DUT, PSMA4, KANK1, MATN3, HNRNPA2B1,
CAPNS1, RAN, LANCL2, MTR, EMP3, LAMC1, WDR77, MAPK12, CCNG1, FBXO5, SSRP1, BIRC2, DNPH1, PHF11, CHURC1-FNTB, THOC7, HDAC2, STAG2, ABL1, ZBED4, SARS2, FHL2, CCT3, URB2, TBCB,
SLC7A1, INPP1, EEF1AKMT3, NCK2, NENF, FST, ASGR1, CARS2, UFC1, ZWINT, MTHFD1, F5, RRP12, PDIA5, G6PC3, ITGB1BP1, ANXA6, CHST10, MSH6, HHEX, SIGMAR1, CNPY3, ZMYND11, DHFR, PPM1H,
STOML2, TMED5, ZNF32, CTDSP1, SERPINC1, SERPIND1, ANAPC1, NEK3, CCNJ, EEF1E1, MRPL3, GYPC, RAB11FIP2, A1CF, RFX7, GTSE1, XPOT, MRPL24, ATP7B, ASB9, FBF1, ENTPD6, YARS2, RFC3, GNAS,
PARP4, RBM39, EIF4E, MCMBP, STAT5A, RPS6KA3, HKDC1, ACOT9, KDELR2, COL18A1, HADH, NDUFAF4, CHEK1, AGA, ABHD14A, SEPTIN8, ABCE1, RBX1, ALG5, NEIL3, NLE1, VIL1, DUSP3, TXNDC15, CTDNEP1,
ZBTB38, GNA13, SRMS, RBMX, EPS8L3, RRM2, FBXO17, ECPAS, CLN6, GINS3, SAA4, RELN, ABCG5, STEAP1, HJURP, BAZ1A, HLF, ENTPD1, LPIN2, TM4SF1, ERBIN, ALDH18A1, CASC3, SQLE, NPM3,
DMAC2L, CMAS, ABCC4, EPHA2, MTG1, CLDN16, SSR1, TMX1, NID1, PPRC1, RWDD3, XIAP, TTLL12, CA9, CBFB, CDC25A, MXRA8, BARD1, ERLIN1, SLC20A1, MAPKAPK5, CDC73, DEK, RNF43, ZFY,
IGF2BP3, CYTL1, NSD2, TM4SF5, SIAH2, IFNGR2, WARS2, IL32, EIF4G1, MCRS1, RSAD1, REEP5, BATF3, SYNCRIP, NCOA4, CCT7, S100A9, DUSP9, PTPN3, CCDC59, TF, ZNHIT6, KCTD15, RTCA, MTARC1,
CBX3, MAP4K4, POMK, PRDX3, WASHC4, CHPT1, KIF18B, TTC19, NAA50, TGFBR2, NRIP1, PUM3, C2CD2, APOC3, IL36G, LSM5, BIRC5, TRIP12, WEE1, PIEZO1, ATXN10, PXMP2, U2SURP, ORM1, GAR1,
CKAP4, RANGRF, SLC7A11, TIMM10, SLC25A46, ACTR3, LRRC40, KIF15, ARGLU1, PDCD5, VCP, GUCY1A1, SNX17, NUP153, MBNL3, GNAQ, UFL1, SOX5, GLDC, TENM4, GTF3A, RHOBTB1, PTPRK, HMGN2, LARP1,
COL4A2, MSMO1, GPHN, APLNR, SERPINA1, LAP3, CDH19, PGC, MYO6, PCIF1, CAAP1, ICAM2, RCBTB1, MTIF2, POGLUT1, MKI67, TSEN2, CCR8, HIF1A, PLK4, EVI2B, RBL1, IL4R, ACOX1, MYDGF,
GFPT1, AVEN, CDT1, BMAL2, CPB2, ALDH3A1
